hydrocortisone-3284
Homo sapiens, Enrichr library Old CMAP

Set type: genes differentially expressed after treatment with a drug or compound
Resource: http://www.broadinstitute.org/cmap/

Up-regulated or higher (100):
SIRT3, ZFTRAF1, MZF1, CEP41, ZMIZ2, IGHG1, TECPR2, CDH11, FLOT1, KIAA0319L, UPK2, ZNF236, RCAN3, CXADR, PPFIBP2, LOC100134713, INKA2, CSF1R, RGS14, ZNF304, PCDHB12, CRHR2, DICER1, SLC9A5, ZZEF1,
NDRG2, PCDH1, VDR, LAMA4, CABP2, HFE, SH3GL3, NF1, TYRP1, CLCN6, ATRNL1, ZCCHC14, ZNF701, PAICS, ST3GAL4, MED25, ABCG4, C22orf46P, SLC66A3, TMEM63A, PRKCI, GPC1, PTAFR, SPAG6, DSC2,
RNF126P1, RGS12, MRTFA, INPP4A, FBXO41, BRINP1, LILRB2, PLA2G4C, FN1, COL1A1, TP53I11, HYAL1, GABRB2, ACACB, TET3, THOP1, OSBP2, SATB2, ZER1, ACTA1, AKAP7, GP1BB, LRP4, ING4, ICOSLG,
FSCN3, SOS2, FRAS1, MTMR3, FLJ11292, BMP8B, PDLIM7, VPS13D, TGM4, GSDMD, TMPRSS4, MAPK8, GJA9, FRMD1, CDK13, COL3A1, GNG3, TNK2, NEURL1, EDAR, SERHL2, REM1, CLCN7, MAPK14, HOXC8

Down-regulated or lower (100):
- ACTL8 (actin like 8)
- AFAP1 (actin filament associated protein 1)
- AHR (aryl hydrocarbon receptor)
- ALPK1 (alpha kinase 1)
- APOC1 (apolipoprotein C1)
- ARID3B (AT-rich interaction domain 3B)
- BCL11B (BCL11 transcription factor B)
- BEX4 (brain expressed X-linked 4)
- C6orf47 (chromosome 6 open reading frame 47)
- CACNA2D2 (calcium voltage-gated channel auxiliary subunit alpha2delta 2)
- CALML5 (calmodulin like 5)
- CCDC85C (coiled-coil domain containing 85C)
- CDK3 (cyclin dependent kinase 3)
- CDKN2D (cyclin dependent kinase inhibitor 2D)
- CHML (CHM like Rab escort protein)
- CLDN15 (claudin 15)
- CLGN (calmegin)
- CNN2 (calponin 2)
- CRYBB2P1 (crystallin beta B2 pseudogene 1)
- DOC2A (double C2 domain alpha)
- ELMO3 (engulfment and cell motility 3)
- ERCC6 (ERCC excision repair 6, chromatin remodeling factor)
- F2R (coagulation factor II thrombin receptor)
- FAM169A (family with sequence similarity 169 member A)
- FAM86C1P (family with sequence similarity 86 member C1, pseudogene)
- FBXL7 (F-box and leucine rich repeat protein 7)
- FBXW12 (F-box and WD repeat domain containing 12)
- FLCN (folliculin)
- FRK (fyn related Src family tyrosine kinase)
- GMPR (guanosine monophosphate reductase)
- GPR143 (G protein-coupled receptor 143)
- H2AC17 (H2A clustered histone 17)
- HNRNPA3P1 (heterogeneous nuclear ribonucleoprotein A3 pseudogene 1)
- HOXC10 (homeobox C10)
- HOXC13 (homeobox C13)
- IFT140 (intraflagellar transport 140)
- IFT22 (intraflagellar transport 22)
- INPP5J (inositol polyphosphate-5-phosphatase J)
- ITGA10 (integrin subunit alpha 10)
- ITGA3 (integrin subunit alpha 3)
- JHY (junctional cadherin complex regulator)
- JMJD4 (jumonji domain containing 4)
- KCNK5 (potassium two pore domain channel subfamily K member 5)
- LARP6 (La ribonucleoprotein 6, translational regulator)
- LOC100272228
- LRP5L (LDL receptor related protein 5 like (pseudogene))
- LY6D (lymphocyte antigen 6 family member D)
- LYPLA2P1 (LYPLA2 pseudogene 1)
- LZTS3 (leucine zipper tumor suppressor family member 3)
- MBTD1 (mbt domain containing 1)
- MFAP2 (microfibril associated protein 2)
- MSI1 (musashi RNA binding protein 1)
- NOL10 (nucleolar protein 10)
- NPY1R (neuropeptide Y receptor Y1)
- NXPH4 (neurexophilin 4)
- ODAD2 (outer dynein arm docking complex subunit 2)
- OR12D2 (olfactory receptor family 12 subfamily D member 2)
- OR2F1 (olfactory receptor family 2 subfamily F member 1)
- OSGIN1 (oxidative stress induced growth inhibitor 1)
- PCBP4 (poly(rC) binding protein 4)
- PDPR (pyruvate dehydrogenase phosphatase regulatory subunit)
- PER3 (period circadian regulator 3)
- PGPEP1 (pyroglutamyl-peptidase I)
- PIM2 (Pim-2 proto-oncogene, serine/threonine kinase)
- PITX2 (paired like homeodomain 2)
- PLA2G3 (phospholipase A2 group III)
- PLD3 (phospholipase D family member 3)
- PLEKHO2 (pleckstrin homology domain containing O2)
- POMT2 (protein O-mannosyltransferase 2)
- PRELID3A (PRELI domain containing 3A)
- PRICKLE3 (prickle planar cell polarity protein 3)
- PRRG2 (proline rich and Gla domain 2)
- RAB11FIP5 (RAB11 family interacting protein 5)
- RASAL1 (RAS protein activator like 1)
- RIN2 (Ras and Rab interactor 2)
- RNF208 (ring finger protein 208)
- RNF39 (ring finger protein 39)
- RNPEPL1 (arginyl aminopeptidase like 1)
- RPL10L (ribosomal protein L10 like)
- RPRM (reprimo, TP53 dependent G2 arrest mediator homolog)
- SECTM1 (secreted and transmembrane 1)
- SEMA4A (semaphorin 4A)
- SGCG (sarcoglycan gamma)
- SLC22A4 (solute carrier family 22 member 4)
- SRD5A3 (steroid 5 alpha-reductase 3)
- STAG3L1 (STAG3 cohesin complex component like 1 (pseudogene))
- STEEP1 (STING1 ER exit protein 1)
- THNSL1 (threonine synthase like 1)
- TLN1 (talin 1)
- TMEM53 (transmembrane protein 53)
- UAP1L1 (UDP-N-acetylglucosamine pyrophosphorylase 1 like 1)
- VGF (VGF nerve growth factor inducible)
- WFDC2 (WAP four-disulfide core domain 2)
- XRCC2 (X-ray repair cross complementing 2)
- ZNF16 (zinc finger protein 16)
- ZNF219 (zinc finger protein 219)
- ZNF492 (zinc finger protein 492)
- ZNF623 (zinc finger protein 623)
- ZNF652 (zinc finger protein 652)
- ZNF721 (zinc finger protein 721)
